Perturbed factor: ZFX (DataSet_02_206)
Species: Homo sapiens
Database: KnockTF
Method: differential expression after knockdown or knockout of a transcription factor or cofactor; direction is not given

Most changed genes, in the source's order (500):
CHRFAM7A, VCX3A, LAMA4, FAM41C, FGF1, ARHGEF15, MYBPC2, ATP2B2, CDHR1, SLC26A9, MKRN3, CAMK1G, SLC45A2, CHCT1, PIK3C2G, TGM3, SLC5A12, LRRTM4, LOC100288570, ICAM4, FAIM2, CTRC, KCTD19, SP5, HYDIN,
LCK, IL34, PDE1C, RANBP3L, LMOD2, NRIP3, LOC401242, TLX1, ANO2, SLC26A8, BTNL8, GRIA3, CX3CR1, MTTP, CREB3L3, THRSP, SDR9C7, ZFR2, P2RX1, IFI16, TM6SF2, TMEM213, NFAM1, ANGPTL3, TM6SF1,
SPMIP6, IL22RA1, CLRN1, FOXR1, CYP2A7, CNGB1, FUT6, SVOPL, OXGR1, TBC1D28, WEE2, CYP1A1, CRHR1, CNTN2, DNAI1, CTSW, EBI3, RPL21P28, PDE6C, TNNC2, CABCOCO1, AGPS, COL11A1, SYT6, CORIN,
CD96, TMEM82, C1QTNF7, COL1A2, MAP6, TMEM108, CALD1, CD4, CD33, SPARC, TRPV6, ANKK1, CST2, HLA-DOA, PRODH2, GATA4, ADH7, MYBPHL, NOS2, LRRC7, SLC6A4, GNLY, IL18R1, SAG, FXYD2,
GAS2, MCHR2, ACSL5, PLS3, PLCB2, P2RY10, HNF1A, ITGA11, DUOX2, GPR17, EXD1, SLC43A3, TSPOAP1, CRX, SLC4A9, KLHDC8A, TSPYL6, UBL4B, IL2RG, FGF19, PIWIL2, LOC647323, NAPSB, ZFX, MYBPH,
PAX2, CRYBA2, NACA4P, SCN4A, TXK, PCSK5, GLRA2, ICAM2, SOD3, NID1, GRIA2, PCSK2, TRPM8, NR1I2, ABI3BP, STEAP2, LYPD5, ALPI, TGM4, CLDN2, SOSTDC1, ODAPH, ACSM5, GOLGA8IP, ITIH4,
CYS1, CRYM, LOC284344, CAPN3, CD86, SYN2, FAM177B, TBC1D3C, SPAG6, ADAMTS1, DLGAP2, LOC100133920, IL1B, SATB1, SPMIP3, S100A12, SNX31, PKD2L2, CACNG7, LHX3, PDE11A, CASQ1, ENPP3, CLEC18C, SLAMF8,
PLA2G4D, GBP4, ARHGAP25, PTX3, FABP7, ALK, KRT2, INSM1, KRT5, AKNAD1, TTC23L, MIR1307, HOXD11, AS3MT, GRIK4, ZNF702P, CSF3, DES, OGN, DNMT3L, C7orf57, PKLR, MMP23A, LOC388242, ANKRD53,
RYR1, LAPTM5, KRT78, HBA2, SLC2A3, CDH17, IL5RA, PCYT1B, ABI3, NCKAP1L, DBH, RGN, HLX, SEMA6D, LGR5, PELI2, AQP10, RNF175, CYP17A1, ANO4, OTOA, PM20D1, TAFA4, TTC16, TMEM145,
FSTL5, SERPINA6, GPR25, GARIN2, APOF, KCNE3, CATSPERE, TRARG1, LRRC14B, CYP4F2, CXCR3, CFAP77, FBXO47, PAPOLB, KIF4B, CECR7, MIA, ZNF280B, CHRDL2, VPREB3, MEGF10, TAC3, IRGM, PRTN3, TM4SF5,
GBX1, TAL2, CRYBB3, KISS1R, KLF1, YWHAH-AS1, HGF, SLC1A3, CD247, CIDEC, CR2, SMO, LEFTY1, DZIP1L, BST1, ATP10B, PPP1R1A, IRF4, SLC25A47, HORMAD1, DDX4, SLC22A11, HIGD2B, MC5R, TAC4,
PAPPA, SPATA21, IL40, LST1, APOC2, ORM1, SSTR3, DISP2, MUC4, ADRA1D, PLA2G4B, RASAL3, RPL13AP6, BMPER, ETV1, TEKT2, ST8SIA5, SYT11, DGKB, AHSG, C16orf89, AGXT, CPN2, CLRN3, AKR1C4,
SERPINE3, CDKL1, CNN1, PRR25, GPR4, MAGI2, CD74, CST9L, TMEM176B, ALLC, CDH2, BTLA, RAPSN, HMOX1, FAM194C, GPR171, GPAT2, RAG1, CST5, GJD4, ACR, TPRXL, MAG, NR2F1, MDGA1,
PIGY, SPAG17, PRKCG, COL2A1, TM4SF20, STMN4, CD6, ADA2, SIRPB1, SCG3, GCK, CYP2C18, CFHR3, CCND2, TNN, TNFRSF8, KCNJ2, NKX2-2, FEZF1, ATP1A4, TRPC4, LMAN1L, TRPM2, CPLX2, KLHL3,
DRD2, PTPRO, MEPE, SLC16A12, BMP3, TMPRSS11D, MMP21, COLEC12, SLC6A20, RHO, LIPC, EPB42, ISLR2, SNX20, SFTPB, HTRA3, HOPX, C3AR1, PTPRM, CD248, SOX11, ALOX15B, PIWIL3, CYP4F12, TMPRSS12,
KRT12, ZNF781, KLHL14, MDS2, SAMD13, LOC100289650, LOC283332, FUT3, COL4A2, GNG3, NT5C1B, LOC200772, RSAD2, GFI1, RAB36, DNAI3, GCGR, IL1RAPL2, EBF3, TEKT5, HES7, TAMALIN, HYAL4, SPOCK2, HAL,
DDC, ARID3C, KIF6, AKR1B1, KCNK4, WNT8B, HRG, SLC13A4, ITM2A, HSPB6, USH1C, TBX21, PRPH2, AFAP1L1, C8orf34, LDHAL6A, MEI1, CD7, DNAH12, SPINK13, POU5F2, NKD1, STRA6, AKAP7, ZBBX,
CELP, ELAVL3, FOXH1, TNFRSF14, SLC6A12, DPY19L2, GCM1, ACP4, SNCA, CCDC3, PSG6, ANGPTL7, HHIPL1, PBOV1, CYP4F3, GABRP, PLAAT4, GRAMD2A, HOXA3, VSTM2L, AMHR2, OSCP1, HEATR4, ENHO, CPVL,
OTOF, COL4A1, THSD1, NRG2, ADAP2, FAM86B2, GSDMC, SYN3, CLEC3B, SLCO5A1, FGF7, KLK1, LDLRAD1, PEAR1, KLHL10, PTCH2, HTR1D, RCBTB2, SELE, RUNX3, SLC19A4P, SH2D3C, SACK1C, NMUR2, GSTM5,
SLC38A4, NTRK3, GPR32, CNDP1, C10orf90, TDRD10, DCHS1, HOXD12, WDR87, NEGR1, LRRN1, SLC9A9, TRIM61, TCL6, MIR155HG, FABP5P3, LOC284648, GABBR1, TMC5, MYO7A, NRSN1, CFAP161, RGS9, MYOZ1, OR10K2
